estradiol-373
Homo sapiens, Harmonizome dataset CMAP Signatures of Differentially Expressed Genes for Small Molecules

Set type: small molecule perturbation
Association: gene-small molecule associations by differential expression of gene following small molecule perturbation
Measurement: gene expression by microarray

Increased expression (100):
- ACTN4 (actinin alpha 4)
- AK1 (adenylate kinase 1)
- AMFR (autocrine motility factor receptor)
- ANGPTL2 (angiopoietin like 2)
- ARMC7 (armadillo repeat containing 7)
- ASPSCR1 (ASPSCR1 tether for SLC2A4, UBX domain containing)
- ATG13 (autophagy related 13)
- ATR (ATR checkpoint kinase)
- ATXN2L (ataxin 2 like)
- B4GALT1 (beta-1,4-galactosyltransferase 1)
- BICD1 (BICD cargo adaptor 1)
- BICD2 (BICD cargo adaptor 2)
- BRINP2 (BMP/retinoic acid inducible neural specific 2)
- CA12 (carbonic anhydrase 12)
- CACNA1A (calcium voltage-gated channel subunit alpha1 A)
- CACNG4 (calcium voltage-gated channel auxiliary subunit gamma 4)
- CBX8 (chromobox 8)
- CD53 (CD53 molecule)
- CDC37L1 (cell division cycle 37 like 1, HSP90 cochaperone)
- CDKN1C (cyclin dependent kinase inhibitor 1C)
- CEACAM21 (CEA cell adhesion molecule 21)
- CHD1L (chromodomain helicase DNA binding protein 1 like)
- CUBN (cubilin)
- CYFIP1 (cytoplasmic FMR1 interacting protein 1)
- CYFIP2 (cytoplasmic FMR1 interacting protein 2)
- DUS2 (dihydrouridine synthase 2)
- DXO (decapping exoribonuclease)
- EIF2B3 (eukaryotic translation initiation factor 2B subunit gamma)
- ELF4 (E74 like ETS transcription factor 4)
- GAS7 (growth arrest specific 7)
- GTPBP2 (GTP binding protein 2)
- HCFC1R1 (host cell factor C1 regulator 1)
- IFNA17 (interferon alpha 17)
- ITGA6 (integrin subunit alpha 6)
- JAK2 (Janus kinase 2)
- KDM7A (lysine demethylase 7A)
- KIR3DS1 (killer cell immunoglobulin like receptor, three Ig domains and short cytoplasmic tail 1)
- KLHL28 (kelch like family member 28)
- KREMEN2 (kringle containing transmembrane protein 2)
- LAIR2 (leukocyte associated immunoglobulin like receptor 2)
- LLGL1 (LLGL scribble cell polarity complex component 1)
- LRCH3 (leucine rich repeats and calponin homology domain containing 3)
- LRP3 (LDL receptor related protein 3)
- MAGEA5P (MAGE family member A5, pseudogene)
- MASP2 (MBL associated serine protease 2)
- METTL25B (methyltransferase like 25B)
- MEX3C (mex-3 RNA binding family member C)
- MICAL2 (microtubule associated monooxygenase, calponin and LIM domain containing 2)
- MLLT10 (MLLT10 histone lysine methyltransferase DOT1L cofactor)
- MPPED2 (metallophosphoesterase domain containing 2)
- MRM1 (mitochondrial rRNA methyltransferase 1)
- MS4A1 (membrane spanning 4-domains A1)
- MVP (major vault protein)
- MYBL1 (MYB proto-oncogene like 1)
- MZF1 (myeloid zinc finger 1)
- NKX3-1 (NK3 homeobox 1)
- NTRK3 (neurotrophic receptor tyrosine kinase 3)
- OTUD3 (OTU deubiquitinase 3)
- P2RX5 (purinergic receptor P2X 5)
- PALLD (palladin, cytoskeletal associated protein)
- PARM1 (prostate androgen-regulated mucin-like protein 1)
- PDK2 (pyruvate dehydrogenase kinase 2)
- PDZK1 (PDZ domain containing 1)
- PGRMC2 (progesterone receptor membrane component 2)
- PITPNM1 (phosphatidylinositol transfer protein membrane associated 1)
- PLCD1 (phospholipase C delta 1)
- PLCL2 (phospholipase C like 2)
- PRDM11 (PR/SET domain 11)
- PSAT1 (phosphoserine aminotransferase 1)
- PTGES (prostaglandin E synthase)
- PUS7L (pseudouridine synthase 7 like)
- RAB27A (RAB27A, member RAS oncogene family)
- RANBP10 (RAN binding protein 10)
- RASSF1 (Ras association domain family member 1)
- RET (ret proto-oncogene)
- RFPL2 (ret finger protein like 2)
- RGS3 (regulator of G protein signaling 3)
- RTL10 (retrotransposon Gag like 10)
- RUNX1 (RUNX family transcription factor 1)
- SCAMP1 (secretory carrier membrane protein 1)
- SEC23A (SEC23 homolog A, COPII component)
- SENP3 (SUMO specific peptidase 3)
- SERPINB9 (serpin family B member 9)
- SH2B2 (SH2B adaptor protein 2)
- SIGMAR1 (sigma receptor chaperone 1)
- SIRT5 (sirtuin 5)
- SLC16A3 (solute carrier family 16 member 3)
- SLC4A4 (solute carrier family 4 member 4)
- SPTLC2 (serine palmitoyltransferase long chain base subunit 2)
- TGM2 (transglutaminase 2)
- TNFAIP1 (TNF alpha induced protein 1)
- TNFAIP3 (TNF alpha induced protein 3)
- TNFRSF21 (TNF receptor superfamily member 21)
- TNFSF13 (TNF superfamily member 13)
- TRAF6 (TNF receptor associated factor 6)
- TSPO2 (translocator protein 2)
- ZMYM4 (zinc finger MYM-type containing 4)
- ZNF528 (zinc finger protein 528)
- ZNF638 (zinc finger protein 638)
- ZNF821 (zinc finger protein 821)

Decreased expression (98):
- ACADM (acyl-CoA dehydrogenase medium chain)
- AIM2 (absent in melanoma 2)
- APBA1 (amyloid beta precursor protein binding family A member 1)
- ARG1 (arginase 1)
- ASIC4 (acid sensing ion channel subunit family member 4)
- BAGE (B melanoma antigen)
- BHMT (betaine--homocysteine S-methyltransferase)
- BIK (BCL2 interacting killer)
- BMP10 (bone morphogenetic protein 10)
- C6orf47 (chromosome 6 open reading frame 47)
- CAMK4 (calcium/calmodulin dependent protein kinase IV)
- CCL16 (C-C motif chemokine ligand 16)
- CCNP (cyclin P)
- CCR5 (C-C motif chemokine receptor 5)
- CHKB (choline kinase beta)
- CHRNB2 (cholinergic receptor nicotinic beta 2 subunit)
- CNMD (chondromodulin)
- CRABP1 (cellular retinoic acid binding protein 1)
- CSF1R (colony stimulating factor 1 receptor)
- CYP2J2 (cytochrome P450 family 2 subfamily J member 2)
- DAGLA (diacylglycerol lipase alpha)
- DGCR5 (DiGeorge syndrome critical region gene 5)
- DLK2 (delta like non-canonical Notch ligand 2)
- EPHA4 (EPH receptor A4)
- FAM106A (family with sequence similarity 106 member A)
- FOLR2 (folate receptor beta)
- FSTL1 (follistatin like 1)
- GAL3ST4 (galactose-3-O-sulfotransferase 4)
- GALR3 (galanin receptor 3)
- GMIP (GEM interacting protein)
- GNA14 (G protein subunit alpha 14)
- GPR173 (G protein-coupled receptor 173)
- HDAC11 (histone deacetylase 11)
- HOXC13 (homeobox C13)
- HPGDS (hematopoietic prostaglandin D synthase)
- HSD17B3 (hydroxysteroid 17-beta dehydrogenase 3)
- HTR3B (5-hydroxytryptamine receptor 3B)
- IFIT2 (interferon induced protein with tetratricopeptide repeats 2)
- IFT140 (intraflagellar transport 140)
- IFT56 (intraflagellar transport 56)
- IGFBP6 (insulin like growth factor binding protein 6)
- ILK (integrin linked kinase)
- KCNAB3 (potassium voltage-gated channel subfamily A regulatory beta subunit 3)
- KCNJ10 (potassium inwardly rectifying channel subfamily J member 10)
- KCNJ9 (potassium inwardly rectifying channel subfamily J member 9)
- KIAA0513 (KIAA0513)
- KLHL25 (kelch like family member 25)
- KLRK1 (killer cell lectin like receptor K1)
- LHX6 (LIM homeobox 6)
- LINC00574 (long independently transcribed non-coding RNA 574)
- LMTK1 (lemur tail kinase 1)
- LRRC61 (leucine rich repeat containing 61)
- LZTS3 (leucine zipper tumor suppressor family member 3)
- MST1 (macrophage stimulating 1)
- MT1HL1 (metallothionein 1H like 1)
- MXRA5 (matrix remodeling associated 5)
- MYBPC3 (myosin binding protein C3)
- NLK (nemo like kinase)
- NOC4L (nucleolar complex associated 4 homolog)
- NPTX1 (neuronal pentraxin 1)
- NSG2 (neuronal vesicle trafficking associated 2)
- PADI1 (peptidyl arginine deiminase 1)
- PAFAH1B3 (platelet activating factor acetylhydrolase 1b catalytic subunit 3)
- PCTP (phosphatidylcholine transfer protein)
- PDCD1 (programmed cell death 1)
- PRDM16 (PR/SET domain 16)
- PRRG3 (proline rich and Gla domain 3)
- PRRG4 (proline rich and Gla domain 4)
- RAB1B (RAB1B, member RAS oncogene family)
- RNF141 (ring finger protein 141)
- SCGN (secretagogin, EF-hand calcium binding protein)
- SLC34A2 (solute carrier family 34 member 2)
- SLC5A2 (solute carrier family 5 member 2)
- SLCO2A1 (solute carrier organic anion transporter family member 2A1)
- SMPD2 (sphingomyelin phosphodiesterase 2)
- SNX6 (sorting nexin 6)
- SPON2 (spondin 2)
- SPRR3 (small proline rich protein 3)
- STAB2 (stabilin 2)
- STAG3 (STAG3 cohesin complex component)
- STX1A (syntaxin 1A)
- SYF2 (SYF2 pre-mRNA splicing factor)
- TCTN1 (tectonic family member 1)
- TIMP2 (TIMP metallopeptidase inhibitor 2)
- TINAGL1 (tubulointerstitial nephritis antigen like 1)
- TLE5 (TLE family member 5, transcriptional modulator)
- TOP6BL (TOP6B like initiator of meiotic double strand breaks)
- TPK1 (thiamin pyrophosphokinase 1)
- TSNAX (translin associated factor X)
- TTC1 (tetratricopeptide repeat domain 1)
- TTC4 (tetratricopeptide repeat domain 4)
- TTN (titin)
- UNC93B1 (unc-93B1 regulator of TLR signaling)
- VEGFD (vascular endothelial growth factor D)
- VPS39 (VPS39 subunit of HOPS complex)
- ZNF358 (zinc finger protein 358)
- ZNF701 (zinc finger protein 701)
- ZNRF4 (zinc and ring finger 4)
